Gene set: BRD-A40431293_-666_HEPG2_6.0_h_10.0_um
Species: Homo sapiens
Database: Harmonizome dataset LINCS L1000 CMAP Signatures of Differentially Expressed Genes for Small Molecules
Set type: small molecule perturbation
Association: gene-small molecule associations by differential expression of gene following small molecule perturbation
Measurement: gene expression by L1000 assay

Increased expression (89):
- ATP6V1D (ATPase H+ transporting V1 subunit D)
- GEM (GTP binding protein overexpressed in skeletal muscle)
- CRABP1 (cellular retinoic acid binding protein 1)
- DUSP1 (dual specificity phosphatase 1)
- KLHL24 (kelch like family member 24)
- DHCR7 (7-dehydrocholesterol reductase)
- MAP1LC3B (microtubule associated protein 1 light chain 3 beta)
- ARHGEF2 (Rho/Rac guanine nucleotide exchange factor 2)
- PDLIM5 (PDZ and LIM domain 5)
- SAT1 (spermidine/spermine N1-acetyltransferase 1)
- HECA (HECA ribonucleoprotein granule regulator)
- DNAJB1 (DnaJ heat shock protein family (Hsp40) member B1)
- FOSL1 (FOS like 1, AP-1 transcription factor subunit)
- BAMBI (BMP and activin membrane bound inhibitor)
- GULP1 (GULP PTB domain containing engulfment adaptor 1)
- BTG3 (BTG anti-proliferation factor 3)
- RND3 (Rho family GTPase 3)
- CBLB (Cbl proto-oncogene B)
- CHMP1B (charged multivesicular body protein 1B)
- SFRP1 (secreted frizzled related protein 1)
- SLC1A4 (solute carrier family 1 member 4)
- KLF4 (KLF transcription factor 4)
- OGFRL1 (opioid growth factor receptor like 1)
- TXNIP (thioredoxin interacting protein)
- ARG2 (arginase 2)
- 1060P11.3
- HBP1 (HMG-box transcription factor 1)
- CRISPLD2 (cysteine rich secretory protein LCCL domain containing 2)
- TBX3 (T-box transcription factor 3)
- FOXO3 (forkhead box O3)
- SERTAD2 (SERTA domain containing 2)
- ADAMTS1 (ADAM metallopeptidase with thrombospondin type 1 motif 1)
- HMOX1 (heme oxygenase 1)
- TBPL1 (TATA-box binding protein like 1)
- TCEAL9 (transcription elongation factor A like 9)
- FOS (Fos proto-oncogene, AP-1 transcription factor subunit)
- CD55 (CD55 molecule (Cromer blood group))
- ZBTB16 (zinc finger and BTB domain containing 16)
- GADD45B (growth arrest and DNA damage inducible beta)
- HERPUD1 (homocysteine inducible ER protein with ubiquitin like domain 1)
- TBC1D15 (TBC1 domain family member 15)
- GTF2B (general transcription factor IIB)
- FOSL2 (FOS like 2, AP-1 transcription factor subunit)
- CADM1 (cell adhesion molecule 1)
- NFIL3 (nuclear factor, interleukin 3 regulated)
- EDEM1 (ER degradation enhancing alpha-mannosidase like protein 1)
- PPP1R15A (protein phosphatase 1 regulatory subunit 15A)
- PRAME (PRAME nuclear receptor transcriptional regulator)
- TIMP3 (TIMP metallopeptidase inhibitor 3)
- NR4A2 (nuclear receptor subfamily 4 group A member 2)
- IFRD1 (interferon related developmental regulator 1)
- MAN2A1 (mannosidase alpha class 2A member 1)
- IRS2 (insulin receptor substrate 2)
- LDLR (low density lipoprotein receptor)
- DDIT3 (DNA damage inducible transcript 3)
- JMJD1C (jumonji domain containing 1C)
- TMEM87A (transmembrane protein 87A)
- ATP6V1C1 (ATPase H+ transporting V1 subunit C1)
- BTG1 (BTG anti-proliferation factor 1)
- ABHD4 (abhydrolase domain containing 4, N-acyl phospholipase B)
- BCL6 (BCL6 transcription repressor)
- MT1M (metallothionein 1M)
- MAFB (MAF bZIP transcription factor B)
- HSPA8 (heat shock protein family A (Hsp70) member 8)
- HSPH1 (heat shock protein family H (Hsp110) member 1)
- TPD52L1 (TPD52 like 1)
- CSRP2 (cysteine and glycine rich protein 2)
- DNAJB4 (DnaJ heat shock protein family (Hsp40) member B4)
- GADD45A (growth arrest and DNA damage inducible alpha)
- FOSB (FosB proto-oncogene, AP-1 transcription factor subunit)
- CHIC2 (cysteine rich hydrophobic domain 2)
- HSPA13 (heat shock protein family A (Hsp70) member 13)
- MAFF (MAF bZIP transcription factor F)
- SERPINH1 (serpin family H member 1)
- BEX3 (brain expressed X-linked 3)
- HSPA6 (heat shock protein family A (Hsp70) member 6)
- QKI (QKI, KH domain containing RNA binding)
- CYB5R1 (cytochrome b5 reductase 1)
- TGIF1 (TGFB induced factor homeobox 1)
- DNAJB9 (DnaJ heat shock protein family (Hsp40) member B9)
- ATF3 (activating transcription factor 3)
- BAG3 (BAG cochaperone 3)
- HSPA1A (heat shock protein family A (Hsp70) member 1A)
- CTNNAL1 (catenin alpha like 1)
- GFPT1 (glutamine--fructose-6-phosphate transaminase 1)
- DENND1B (DENN domain containing 1B)
- LXN (latexin)
- DDIT4 (DNA damage inducible transcript 4)
- LIMCH1 (LIM and calponin homology domains 1)

Decreased expression (51):
- FLG (filaggrin)
- GATM (glycine amidinotransferase)
- TMEM45A (transmembrane protein 45A)
- MARCKS (myristoylated alanine rich protein kinase C substrate)
- C1QBP (complement C1q binding protein)
- SRC (SRC proto-oncogene, non-receptor tyrosine kinase)
- TF (transferrin)
- METRN (meteorin, glial cell differentiation regulator)
- ANKRD36B (ankyrin repeat domain 36B)
- SERPINF1 (serpin family F member 1)
- RBP4 (retinol binding protein 4)
- SERPINB2 (serpin family B member 2)
- AGT (angiotensinogen)
- KANK1 (KN motif and ankyrin repeat domains 1)
- HOPX (HOP homeobox)
- COL1A2 (collagen type I alpha 2 chain)
- MMD (monocyte to macrophage differentiation associated)
- EIF1AX (eukaryotic translation initiation factor 1A X-linked)
- ADH1B (alcohol dehydrogenase 1B (class I), beta polypeptide)
- PNMA2 (PNMA family member 2)
- ORM1 (orosomucoid 1)
- RAP2C (RAP2C, member of RAS oncogene family)
- CCL20 (C-C motif chemokine ligand 20)
- TIMM13 (translocase of inner mitochondrial membrane 13)
- GOLGA8B (golgin A8 family member B)
- TCTN1 (tectonic family member 1)
- LSM5 (LSM5 homolog, U6 small nuclear RNA and mRNA degradation associated)
- UBE3C (ubiquitin protein ligase E3C)
- LYPLA1 (lysophospholipase 1)
- S100A7 (S100 calcium binding protein A7)
- CBR4 (carbonyl reductase 4)
- CFB (complement factor B)
- TSEN2 (tRNA splicing endonuclease subunit 2)
- RHOBTB3 (Rho related BTB domain containing 3)
- AHCY (adenosylhomocysteinase)
- KRT1 (keratin 1)
- CIAPIN1 (cytokine induced apoptosis inhibitor 1)
- ARAP2 (ArfGAP with RhoGAP domain, ankyrin repeat and PH domain 2)
- ATP5F1D (ATP synthase F1 subunit delta)
- CA12 (carbonic anhydrase 12)
- SCNN1A (sodium channel epithelial 1 subunit alpha)
- TFPI2 (tissue factor pathway inhibitor 2)
- CP (ceruloplasmin)
- RRP1B (ribosomal RNA processing 1B)
- ERBB2 (erb-b2 receptor tyrosine kinase 2)
- CSK (C-terminal Src kinase)
- IL13RA2 (interleukin 13 receptor subunit alpha 2)
- GPX1 (glutathione peroxidase 1)
- GJA1 (gap junction protein alpha 1)
- GGCT (gamma-glutamylcyclotransferase)
- FHL1 (four and a half LIM domains 1)
